CPC014 MCF7 6H-p5172-10.0
Homo sapiens, Enrichr library LINCS L1000 Chem Pert

Set type: genes differentially expressed after treatment with a drug or compound
Resource: https://clue.io/

Up-regulated or higher (24):
AASS, AP2S1, BNC2, C14orf93, CAPRIN1, CCL18, CUL9, CYP3A43, EPS8, HNRNPF, IFNA2, LDLR, LINC00115, MAPKBP1, MBNL2, NPBWR2, PMP22, PMVK, PRDM16, PTK2B, RAB5A, RAP2A, RPA2, TGM1

Down-regulated or lower (7):
ARHGAP35, BTD, EN1, GFRA3, KDM4B, RFX1, SLC29A1
